BRD-A55369275_CGP 54626 hydrochloride_A375_6.0_h_10.0_um
Homo sapiens, Harmonizome dataset LINCS L1000 CMAP Signatures of Differentially Expressed Genes for Small Molecules

Set type: small molecule perturbation
Association: gene-small molecule associations by differential expression of gene following small molecule perturbation
Measurement: gene expression by L1000 assay

Increased expression (60):
1060P11.3, AMDHD2, ARNT2, ASNS, ASS1, CA2, CCL19, CCND2, CD40, CD86, CNN3, COL11A1, COL1A2, CPE, CSTA, CXCL12, CXCL5, CXCL9, EXT1, FGF13, FGFR2, FKBP4, FMOD, GAGE3, GPC3,
GREM1, GSTA1, HLA-DQA1, IL13RA1, IL1R2, KMO, MAGEA3, MAGEA6, MDK, MMP9, MT1F, MT1M, MTSS1, NDN, NPL, NPTX2, PAPSS2, PCSK1, PLCB1, PLEKHM1, PRAME, PTGDS, RNASE1, ROBO1, SCGB1D2,
SHC1, SLC7A7, SNX10, SOCS2, SPRED2, TFPI, TRIB2, TSPYL5, TXNIP, XIST

Decreased expression (21):
AK1, CD24, DDX3Y, DTX4, DUSP2, EIF1AY, ENOSF1, F2R, FASN, HBB, IGFBP7, KDM5D, MAP7, RPL38, RPS11, RPS4Y1, RPS5, S100A8, S100A9, SYNJ2, TSPO
